UBQLN4
Homo sapiens, Harmonizome dataset LINCS L1000 CMAP CRISPR Knockout Consensus Signatures

ubiquilin 4.  (NCBI Entrez Gene Database, 56893)

Link: https://ncbi.nlm.nih.gov/gene/56893
Set type: gene perturbation
Association: gene-gene associations by differential expression of gene A following perturbation of gene B
Measurement: gene expression by L1000 assay

Increased expression (250):
MBD1, DEFB1, SERPINB2, KLF6, IFI27, MGLL, HSPA1A, TM9SF3, MT1X, KRT23, HSPA2, TNFAIP3, CRYAB, KLF4, CXCL8, ATF3, RAB11FIP1, TBC1D8, CDKN1A, MVP, TUBB2A, PPP1R15A, KRT14, PMAIP1, TNFRSF10B,
SGK1, GPR137B, MCL1, PLAUR, HMOX1, BTG1, TAGLN2, CPM, TMEM45A, CRK, ZMAT3, CA2, IFI16, ISG20, MAP1LC3B, AKAP12, RGCC, MT1G, TRIM22, CCL20, NAT1, HLA-B, MITF, MYOF, SCGB2A1,
SPON2, MT1HL1, MUC5B, MT1H, OXTR, MX1, GLOD4, TUFT1, FHL2, HOXB2, SCGB2A2, S100A11, COG7, NFKBIA, AHNAK2, ETNPPL, MAFF, SAT1, MT1E, CA12, TUBA1A, SLC31A2, CLEC11A, PALLD, HSPB8,
UBE2L6, MT1F, SERPINE1, CLDN10, RHCG, AHNAK, MT2A, CRIP1, DUSP5, PAPSS2, ADAMTS1, DUSP10, IFIT3, PTEN, BAZ1A, BHMT2, BLNK, TRIP6, RUNX1, ALCAM, IGF1R, WNT5A, ZNF91, CLU, RIPK2,
ADAMTS5, PLK2, PSMB8, RRAGC, GPX1, AREG, HAL, DUSP1, TNIP1, RPS27L, GABARAPL1, SS18, PBX3, CXCL1, IL6ST, NPAS2, ADAM28, SIRPA, CITED2, DAB2, VNN1, HOXC10, GPNMB, THBS2, PSCA,
LRRFIP1, CAMK2N1, FYN, CAST, MTUS1, DUSP14, SPINK1, SLC43A3, LAMB3, RAB3B, OGA, IL1B, IL1R2, PLIN3, FGL1, ANXA1, TMPRSS4, INPP4B, SPRR3, PRSS23, P4HA2, GULP1, NEU1, HECA, IFI6,
ARPC1B, CD36, TXN, EIF5, BID, CREB3L1, SLC2A10, TNC, LITAF, PDCD4, MRPL18, PLAAT3, SLC39A6, ATP2B4, MAFB, OPN3, IFIT1, CSRP2, GLRX, MME, MAPKAPK2, ZYX, ECM1, YBX3, DNAJB2,
SDC2, TIPARP, SERPINB7, KCNK1, AGPS, EGR3, SERPINB8, CDK7, GADD45A, GRAMD2B, HSPB1, MFAP5, POLDIP2, AZGP1, CALML5, THBD, DUSP6, PERP, TCIM, MEIS1, KDSR, CLTB, RBMS1, BIK, IER5,
TAP1, PLK3, CTSL, EDN1, SNHG32, SP110, NVL, NEAT1, MMP19, RND3, BAX, CXCL2, ZKSCAN1, ALDH8A1, MAOB, ABLIM1, CXCL5, SOX4, CTSA, FGA, SP100, CASP7, MYO1C, NR2F2, COL1A1,
CST6, ZFP36, USP6NL, COQ10B, YAF2, ABHD4, MFSD12, S100A14, IRF9, PRR13, KRT17, TNFRSF12A, SNAPC1, APOD, KRT5, ARHGAP29, CXCL6, FN1, GOLT1B, KHDRBS3, C3, IFIH1, FADS3, RAB8B, NOLC1

Decreased expression (249):
OLFM4, CASP10, CDH3, DNMT3A, CPA3, LGR5, TPSAB1, FRZB, ALOX5, PCP4, PRDX2, PTK2, CEACAM6, FGFR3, RNASE1, SIRT3, SLC37A4, ZNF423, SPINT2, SCD, CAMP, HEPH, PLN, ID1, ADGRF5,
NMU, CHKB, MGAM, LMO3, CDH17, CEACAM8, SUB1, DPYSL3, TAL1, DLK1, SCD5, KIF18B, EPHB2, CRISP3, EPB41L4B, CDKN2C, ATP8A1, DEFA5, FASN, UGT2B17, HMBS, GAPDH, NR2F1, FABP1, NDNF,
HMGB2, DHCR24, GIMAP6, CDC42EP3, ELN, CYTL1, DEFA4, TIMM9, GPA33, HMMR, LBR, TSPAN7, TMEM158, PIP5K1B, PSRC1, RXRA, SELENBP1, REG3A, LTF, CCNB1, INSIG1, BPI, SAMSN1, PSIP1, CDC20,
MALL, S100A12, HOXD1, TRMT5, DLGAP5, TRIB2, SRP9, DPM3, CCNF, RAD21, DEFA6, TARDBP, RNF144A, SLC2A4RG, FABP6, MMP9, SLC26A3, KIF20A, CACNA2D2, PTP4A2, NEK2, NUSAP1, HBB, CPE, SMARCA1,
DMBT1, CSGALNACT1, SLCO1B3, CCNA2, GRIA2, PTP4A3, HMGN2, BGN, CD320, PPA2, PPP3CB, PGGHG, MYH11, EPHX1, ADARB1, CCNB2, ATP10B, TIMELESS, DACH1, PON3, SI, IL17RB, MECOM, MARCKSL1, MDK,
HNRNPA3, SERBP1, PTGIS, TBC1D31, CHI3L1, ATP1A2, ZBTB18, COL4A3, MEP1A, NDRG3, LEPR, MYBL1, PRKCA, CDC7, CTSK, DHFR, LTBP1, MCM6, CLEC7A, PCSK1, ADAM22, COLEC12, GLS, ASPM, SLC6A8,
CPB1, CES3, ANOS1, PELI2, PRKDC, REG1B, LPAR6, GNAO1, RNF43, TMSB15A, KIF15, SORL1, LGR4, KRT20, SELENOP, APIP, COL18A1, BCAT2, EPAS1, MICAL2, JCHAIN, ZBTB20, TNIK, C1QA, CBX3,
COL10A1, ADRA2A, NDUFB6, GPRASP1, CCR2, KPNA3, NOX1, CERK, WT1, MAD2L1, IFITM1, CNTNAP2, LMOD1, NECTIN3, COL1A2, FOXM1, ELOVL6, PARM1, GABRE, TMEM135, AGR2, COL2A1, NARF, CHST2, VEGFA,
GALNT12, IPO5, ARHGEF12, CLEC5A, MGP, SUV39H1, MFAP2, GAP43, KIF4A, CLCA1, OGFOD3, SLC2A5, GNG10, ANP32E, LAPTM4B, C11orf71, ZFPM2, CNN3, PRUNE1, POU2AF1, SLC35E2B, TTC13, OIP5, KYAT3, PDE9A,
DAPK1, NELL2, SLC24A3, KRT19, PAFAH1B1, HSPG2, ZWINT, PTTG1, GINS1, DEPDC1, CYP1B1, MS4A3, PRIM1, ZNF532, ANO10, PDGFC, CHD7, SPARCL1, H2AX, NKX2-1, ISYNA1, SRBD1, ATP5ME, PMP22
